Organism: Homo sapiens
Source: Harmonizome dataset CM4AI KOLF21J CRISPRi Gene Perturbation Atlas
Set type: gene perturbation
Association: gene-gene perturbation associations by differential expression of gene A following perturbation of gene B
Measurement: gene expression by RNA-seq

Increased expression (199):
STOML3 OR10A4 C8orf48 SLC25A41 GJB5 NFAM1 RSPO1 GPR26 PECAM1 SIRPB1 ZNF662 SLC5A8 CELF6 PLIN1 AKR1C2 MAGEA2 ADRB2 GLUD2 OR1A1 BIRC7 DRP2 BOLA2 FGF7 PODN TPH1
RBP4 IRX1 NLRP6 POPDC2 ZNF804A ITGB1BP2 C1orf141 LCN12 OCSTAMP GMNC COPZ2 S100A5 SPINK13 CPLX3 SLC6A4 DNAJC5B SPRR2A GIPR MYEOV LOC124900192 KHDC1L ZNF705D FAM228A GATA1 MCHR2
MINAR2 DEFB109B C1orf232 CIMAP1B LOC124906010 SPAAR H3C14 MINDY4B LY6L RNF183 ZG16B NXPE2 ACTL8 FRMD7 PRB1 SRPX2 TMPRSS11F HRH4 CSRP3 HPR CBLN3 LRRN4CL BEST3 GDF6 GPR83
TARM1 ZNF257 KLRF2 SLC9A3 COXFA4L2 LANCL3 EFCAB9 IFNL4 WNT7B CCDC185 LYL1 ZC3H11D HLA-DQA2 ARL13A SMIM17 URAD PCDHGA4 CLEC4D MAMDC4 RSPH10B2 CLRN1 ANKRD60 KLF2 BPIFB1 HKDC1
TAF7L RPTN VAV1 C1orf105 POU4F3 KCNA2 ESPNL GJB6 SKA2 LMX1B CNGB1 NKX6-2 SLC25A31 RGS4 DLX2 PRSS33 OTOP2 GPR62 CTSF IDI2 NCR3 SLC38A3 CTAGE1 SSX5 EIF3CL
SLC51B SLC25A52 CMTM5 NAT16 GLT6D1 NPAS4 DMTN HHIPL2 PLA2G2C CARNS1 CALML5 TICAM1 ANXA8 CCL25 RNF148 VAX2 GAGE10 TEX35 MASP2 ZNF569 PRSS50 SLU7 SEPTIN2 MIOS MLLT6
PPP4R4 DUSP10 SPMIP2 SERPINA10 CFAP144 TSLIG3B FBXL22 NME5 UFSP1 RLN1 EGFL6 RAPGEFL1 KNSTRN STX3 LDAH ACSBG1 ARF6 LIPH MAP6 ARL6IP1 COX18 SCAI TRPV3 SLC18A2 TPM4
NDUFA5 KANK2 C13orf42 VMA12 ZNF140 ACTMAP ACSL3 FAM169A MCCC2 DUSP11 GMEB1 CHST7 CHMP6 HS3ST3A1 F10 PLCB2 CYP39A1 TP53TG5 STK33 CHD6 OLFML1 GAL3ST3 INTS3 NUDT16

Decreased expression (96):
- MFSD12 (major facilitator superfamily domain containing 12)
- P2RX7 (purinergic receptor P2X 7)
- SHOX (SHOX homeobox)
- DNAI1 (dynein axonemal intermediate chain 1)
- IFT70A (intraflagellar transport 70A)
- PMAIP1 (phorbol-12-myristate-13-acetate-induced protein 1)
- GOLGA6C (golgin A6 family member C)
- FAM178B (family with sequence similarity 178 member B)
- DGCR6 (DiGeorge syndrome critical region gene 6)
- HES7 (hes family bHLH transcription factor 7)
- GPR12 (G protein-coupled receptor 12)
- CPED1 (cadherin like and PC-esterase domain containing 1)
- LTC4S (leukotriene C4 synthase)
- CHRND (cholinergic receptor nicotinic delta subunit)
- B3GNT3 (UDP-GlcNAc:betaGal beta-1,3-N-acetylglucosaminyltransferase 3)
- UPK3A (uroplakin 3A)
- RSPH6A (radial spoke head 6 homolog A)
- AMER2 (APC membrane recruitment protein 2)
- ARG1 (arginase 1)
- CXCR2 (C-X-C motif chemokine receptor 2)
- CD8B (CD8 subunit beta)
- SMIM31 (small integral membrane protein 31)
- OTOF (otoferlin)
- TPPP3 (tubulin polymerization promoting protein family member 3)
- RBM20 (RNA binding motif protein 20)
- GBX2 (gastrulation brain homeobox 2)
- ITIH6 (inter-alpha-trypsin inhibitor heavy chain family member 6)
- FAM221B (family with sequence similarity 221 member B)
- TBC1D3L (TBC1 domain family member 3L)
- ZAR1L (zygote arrest 1 like)
- ATP2B3 (ATPase plasma membrane Ca2+ transporting 3)
- PANO1 (proapoptotic nucleolar protein 1)
- CCNB3 (cyclin B3)
- CNR2 (cannabinoid receptor 2)
- HEG1 (heart development protein with EGF like domains 1)
- NPNT (nephronectin)
- LSMEM2 (leucine rich single-pass membrane protein 2)
- PURB (purine rich element binding protein B)
- ERCC6L2 (ERCC excision repair 6 like 2)
- H3C1 (H3 clustered histone 1)
- ZNF660-ZNF197 (ZNF660-ZNF197 readthrough)
- GRINA (glutamate ionotropic receptor NMDA type subunit associated protein 1)
- RENBP (renin binding protein)
- ERVMER34-1 (endogenous retrovirus group MER34 member 1, envelope)
- CDS1 (CDP-diacylglycerol synthase 1)
- SNURF (SNRPN upstream open reading frame)
- IRS1 (insulin receptor substrate 1)
- SPECC1 (sperm antigen with calponin homology and coiled-coil domains 1)
- TIMM44 (translocase of inner mitochondrial membrane 44)
- ZBTB3 (zinc finger and BTB domain containing 3)
- UBE2J1 (ubiquitin conjugating enzyme E2 J1)
- COX19 (cytochrome c oxidase assembly factor COX19)
- SLC1A2 (solute carrier family 1 member 2)
- TRMO (tRNA methyltransferase O)
- PELI3 (pellino E3 ubiquitin protein ligase family member 3)
- COL16A1 (collagen type XVI alpha 1 chain)
- KLHL22 (kelch like family member 22)
- RMND5B (required for meiotic nuclear division 5 homolog B)
- LDHD (lactate dehydrogenase D)
- PCDH20 (protocadherin 20)
- PADI4 (peptidyl arginine deiminase 4)
- ZNF404 (zinc finger protein 404)
- ARHGAP1 (Rho GTPase activating protein 1)
- PRODH (proline dehydrogenase 1)
- TTLL4 (tubulin tyrosine ligase like 4)
- NFATC4 (nuclear factor of activated T cells 4)
- SYT7 (synaptotagmin 7)
- PLA2G10 (phospholipase A2 group X)
- CYP4Z1 (cytochrome P450 family 4 subfamily Z member 1)
- NRL (neural retina leucine zipper)
- PRMT3 (protein arginine methyltransferase 3)
- PTGES3L (prostaglandin E synthase 3 like)
- ING2 (inhibitor of growth family member 2)
- GABRR3 (gamma-aminobutyric acid type A receptor subunit rho3)
- C12orf56 (chromosome 12 open reading frame 56)
- SEC14L4 (SEC14 like lipid binding 4)
- CEMIP (cell migration inducing hyaluronidase 1)
- RHOQ (ras homolog family member Q)
- PYCR1 (pyrroline-5-carboxylate reductase 1)
- ARPIN (actin related protein 2/3 complex inhibitor)
- PPA1 (inorganic pyrophosphatase 1)
- TUBG1 (tubulin gamma 1)
- B4GALNT4 (beta-1,4-N-acetyl-galactosaminyltransferase 4)
- DEK (DEK proto-oncogene)
- PTCD2 (pentatricopeptide repeat domain 2)
- NFXL1 (nuclear transcription factor, X-box binding like 1)
- MTHFS (methenyltetrahydrofolate synthetase)
- ACP4 (acid phosphatase 4)
- VWC2L (von Willebrand factor C domain containing 2 like)
- VPS8 (VPS8 subunit of CORVET complex)
- LTBR (lymphotoxin beta receptor)
- TTC7B (tetratricopeptide repeat domain 7B)
- KCNJ6 (potassium inwardly rectifying channel subfamily J member 6)
- JOSD2 (Josephin domain containing 2)
- IFI6 (interferon alpha inducible protein 6)
- SLC13A5 (solute carrier family 13 member 5)

Gene set: AMOTL1
angiomotin like 1. The protein encoded by this gene is a peripheral membrane protein that is a component of tight junctions or TJs. TJs form an apical junctional structure and act to control paracellular permeability and maintain cell polarity. This protein is related to angiomotin, an angiostatin binding protein that regulates endothelial cell migration and capillary formation. Two transcript variants encoding different isoforms have been found for this gene. [provided by RefSeq, Jul 2014] (NCBI Entrez Gene Database, 154810)
